Organism: Rattus norvegicus
Source: Enrichr library Drug Perturbations from GEO
Set type: genes differentially expressed after treatment with a drug or compound
Resource: http://www.ncbi.nlm.nih.gov/geo/

Up-regulated or higher (295):
LOC102549726, Gcnt1, Mysm1, Socs2, Psd4, Aldoa, Sufu, Tmem150a, Foxq1, Ddit3, Rad52, Crygc, Rmp24, Acss2, Cryl1, Arhgef2, Ampd3, Tyro3, Mif, Mgarp, Vegfa, Kctd15, Piga, Gsta5, C8h11orf71,
Eno2, Cst6, Rhoh, Tp53rkb, Ccn5, Hps3, Anxa8, Apln, Ugdh, Depdc1, Dusp8, Txnrd1, Taf1b, Lonp1, P4ha1, Elmod2, Kat14, Clca2, Enkd1, Tnfrsf1b, Bfsp2, Zfp629, Ndufaf3, Sult1c2al1, Coq3,
Nat8b, Rlf, Uqcc3, Bcl7a, Nampt, Hykk, Acyp2, Plcb4, Golgb1, Rnf125, Ca6, Lhfpl3, Ptgr1, Zbtb39, Bcl2l15, Mmp11, Dynlrb2, Ptges2, Fgfbp3, Bcs1l, Hddc3, Tgfbrap1, Aarsd1, Rex1bd, Sncaip,
Iqub, Ifrd1, Rint1, Bach1, Pigo, Or1e31, Det1, Ppig, Efemp1, Nfkbie, Zfp62, Id1, Tgfbi, Tesc, Mex3b, Frs3, Neto1, Adck2, Ppip5k1, Akr1b15, N4bp2l1, Rab40b, Lyst, Pdk1, Igfbp1,
LOC687839, LOC100363662, Mt2, Bnip3, LOC100911349, Il36rn, ZFP354B, Rps13, Pknox1, Sult1c2, Brme1, Taf11l1, Taf4b, Selenoh, Plp1, Dcaf12, Akirin2, Me1, Map3k1, Maff, Siral2, Bbs1, St7l, Megf11, Gadd45a,
Slc30a1, Slc6a14, Eif2b3, Samtor, Gclc, Bbs12, Zfp496, Elapor2, Wnt4, Aida, S100vp, Abcc4, Zscan22, Gsr, R3hcc1, Tpi1, Reep6, Lgals4, Ppp1r42, Uck2, Dclre1a, Mt1a, S100pbp, Mt4, Napb,
Snrk-ps2, Sh2d4a, Lmod2, Pfkl, Fam76b, Dnajc18, Rcor1, Scd, Cyld, Tigd2, Dscam, Obp1f, Orc4, Trib3, Fabp7, Slc12a6, Nkx2-3, Tbc1d10a, Ero1a, Lsmem2, Tas2r118, Tex10, LOC100362543, Stbd1, Zfp763,
Mrnip, Onecut2, Efna1, Emp1, Csf1r, Selenbp1, Anxa2, Sult1c2a, Adgrl2, Gtpbp3, Shc4, Zfp777, Aadac, Selenom, Rp1, Bltp3a, Pla2g1b, Ppp1r3c, Rab2b, Asph, Zfp26, Angptl8, Tmem196, Samd4a, Hectd3,
LOC100361467, Pde5a, Lcn2, Riok3, Gli4, Mtg1, Nfe2, Klf5, Gask1b, Rnf113a1, Mlec, Gde1, Fndc3c1, Bambi, Cd14, Cspg4, Thsd4, Ndrg2, Ak4, Tf, Vps4a, Pgm1, Egln3, Mus81, Ddit4,
Dnaaf1, Atf3, Zfand2b, Fbxo32, Mturn, P2ry2, Cyp3a23-3a1, Rras, Ccdc181, Cttnbp2, Trim34, Kdm3a, Aox1, Pex14, Slc2a1, Nqo1, Slc7a11, Sepsecs, Npas2, Errfi1, Jmjd6, Mpzl1, Plscr2, LOC498525, Arl6ip5,
Erg28, Dusp12, Hmox1, Ldha, Zbtb7b, Pcdhb13, Prf1, Loxl2, Hsf2bp, Klf13, Fam184a, Plcd1, Bnip3l, Slc23a3, Tacc2, Dstyk, Erbb2, Lin28a, LOC690274, Casp4, Gabpb1l, Tgfbr1, Ahnak, Myh8, H2bc1,
Ppara, Lmnb2, Hrk, Gdap1, Inpp5e, Ndrg1, Mageh1, Zfp758, Dync2h1, Pgk1, Fam72a, Slc38a9, Dcbld2, H1f0, Zc3h6, Cyp7b1, Syt16, Fut9, Ocrl, Ddx10

Down-regulated or lower (305):
Dlx5, Kng2, Hexim1, Riok2, Cfap410, Adipor2, Ppp1r17, Olfml3, Zmynd10, Xpnpep2, Mylk, Map2k6, Mef2b, Pgam2, Gnmt, Dnajb13, Testin, Cabyr, Kcnh3, Ubxn8, Cyp2c6, Cxcl9, Clcnka, Jcad, Tnfaip8,
Fmn1, Zcchc9, Hsdl2, Abcg4, Arhgef19, Fabp2, Neu2, Afp, Ccdc184, Itih1, Fam180a, Lcn5, Lgals2, Slc38a7, Cdkn1a, Sorbs2, Zfp143, Serpind1, Dhx9, Gdf15, Mtmr7, St3gal3, Tprkb, Cfhr2l1, Cyp4f5,
Tceal1, Slc75a1, Cln6, Arhgef16, LOC100360103, Abcc6, Myzap, Hes2, Ankrd9, Tgm2, Chtf8, Plac9, Kcnh1, Cyp2b2, Crp, Abca1, Hao1, Akr1b7, Gtse1, Vip, Cldn2, Spp2, Itpr1, Crem, Fmr1,
Hpd, Slc2a2, Mterf3, Taf15, Ackr4, Glul, Ggt7, Mug1, Tcf19, Cyss, Hmgcs2, F10, Emilin2, Id2, Slc7a7, Mxd3, Aldh1a7, Pdzk1, Lrp5, Gjc1, Msh3, Lck, Pla2g10, Ttc12, C9,
Angptl3, Pfkfb1, Lipc, Nacc1, Acbd5, Opn3, Ehf, Thoc6, Abca4, Or1n1, Pik3c2g, Glrx3, RGD1562704, Chrna4, Serpina1, Vom1r100, Plk2, Ctrc, Ddias, Zfp341, Ppy, Pgpep1, Nufip2, Clcn4, Larp4-ps1,
Cyp2a1, Rida, Hrg, Cysltr2, Zfp335, Mal2, Fetub, Tyw3, Aph1a, Esyt3, Nsmce3, Nr1i3, Cideb, Gps2, Anks4b, Sppl2a, Cyp4a3, Trim17, Rbm48, C13h2orf76, Prr15l, Laptm4a, Baat, Usp29, Itih2,
Hsd17b13, Lpar6, C4bpa, Il18, Tcam1, G6pd, Chst10, Aldob, Spsb4, Cysltr1, Poc1b, C4h3orf22, Pik3r3, Ankrd44, Dapl1, RGD1565184, Glipr1, Dbil5, Rapgef4, Tra2a, Lpxn, S1pr1, Tfcp2l1, LOC304903, Cela3b,
Cyp2b3, Tent5b, Bin2, Zbtb9, LOC679885, Cyp2d2, Slc10a3, Celsr3, Prb3, Col7a1, Pigr, Gpr19, Ggact, Vtn, Ndc80, RT1-T24-4, Pidd1, Igfbpl1, Sult4a1, Glrx, Bpifa2, Ptgfrn, Rup2, Cnksr3, Plpp3,
Eci2, Sult1b1, Nr5a2, Gnpda2, Pzp2, Acrv1, Tvp23a, Dyrk3, Swi5, Alpk2, Nav1, Sec16b, Btbd9, Spata13, Fga, C8b, Pcyox1, Prss21, Sult1a1, Itih4, Cd79b, Camkmt, Morn1, Arhgef26, Rgn,
Arhgap4, Ano1, Scp2, Apobec1, Tm4sf20, Ms4a8, Wfdc1, Cdkn2b, Palld, Eeig2, RGD1306474, Ifi44, Ugcg, Col3a1, Pkm, Dmkn, Lap3, Morn5, Hspa2, Cidec, Fabp1, Fkbp9, Fahd1, Rabl3, Tap2,
Asf1b, Hpgds, Ccl9, Cryab, Gdpd1, Clstn3, Ptk2b, Fgf21, Timeless, Pip5kl1, Pax4, Wdr5b, Acp5, Muc13, Tob1, Mia3, Tas2r119, Yipf2, A1I3, C5, Or7a37, Sp2, Bard1, Ifi44l, Chga,
Slc22a28, Nfe2l2, Phldb2, Il2rb, Sesn3, Dixdc1, Ltb4r, Aloxe3, Ly6i, Kcnh7, Rgs7, Ifgga2l1, St6galnac3, Hr, Rab5c, Eif2s3y, Zmat3, Umod, Ddc, Jmjd8, Ccng1, Klkb1, Zhx2, Eml2, Map1a,
Calb2, Ctsm, Cyp3a9, Pxylp1, Prrc2c

Gene list: NICKEL CHLORIDE 24385 rat GSE31503 sample 3280
Study: GSE31503
